Markers Of Preoptic Region In Hypothalamus PMID22996553
Mus musculus, Enrichr library HDSigDB Mouse 2021

Study: PMID:22996553
Set type: gene signatures collected for Huntington's disease research
Resource: https://www.hdinhd.org/

Genes (27):
- Ankfn1 (ankyrin-repeat and fibronectin type III domain containing 1)
- Chrdl2 (chordin-like 2)
- Ddc (dopa decarboxylase)
- Dlx1 (distal-less homeobox 1)
- Drc1 (dynein regulatory complex subunit 1)
- Foxg1 (forkhead box G1)
- Gad2 (glutamic acid decarboxylase 2)
- Gch1 (GTP cyclohydrolase 1)
- Gcnt3 (glucosaminyl (N-acetyl) transferase 3, mucin type)
- Gpr149 (G protein-coupled receptor 149)
- Myh7 (myosin, heavy polypeptide 7, cardiac muscle, beta)
- Ndst4 (N-deacetylase/N-sulfotransferase (heparin glucosaminyl) 4)
- Nms (neuromedin S)
- Nts (neurotensin)
- Oc90 (otoconin 90)
- Panx3 (pannexin 3)
- Penk (preproenkephalin)
- Pnoc (prepronociceptin)
- Reln (reelin)
- Slc51a (solute carrier family 51, alpha subunit)
- Stk32a (serine/threonine kinase 32A)
- Trappc3l (trafficking protein particle complex 3 like)
- Zic1 (zinc finger protein of the cerebellum 1)
- Zic2 (zinc finger protein of the cerebellum 2)
- Zic3 (zinc finger protein of the cerebellum 3)
- Zic4 (zinc finger protein of the cerebellum 4)
- Zic5 (zinc finger protein of the cerebellum 5)
